Gene set: HRH4
Species: Homo sapiens
Database: Harmonizome dataset LINCS L1000 CMAP CRISPR Knockout Consensus Signatures
Description: histamine receptor H4. Histamine is a ubiquitous messenger molecule released from mast cells, enterochromaffin-like cells, and neurons. Its various actions are mediated by a family of histamine receptors, which are a subset of the G-protein coupled receptor superfamily. This gene encodes a histamine receptor that is predominantly expressed in haematopoietic cells. The protein is thought to play a role in inflammation and allergy reponses. Multiple transcript variants encoding different isoforms have been found for this gene. [provided by RefSeq, May 2009] (NCBI Entrez Gene Database, 59340)
Link: https://ncbi.nlm.nih.gov/gene/59340
Set type: gene perturbation
Association: gene-gene associations by differential expression of gene A following perturbation of gene B
Measurement: gene expression by L1000 assay

Increased expression (250):
SERPINF1, ASPN, HOXC6, RPS4Y1, GAS1, PDGFRL, KDM5D, FBLN1, PTGIS, DEGS1, PMP22, SLIT2, LOXL1, EEF1A2, FADS1, TIMP3, RAMP1, MFAP5, AKR1C2, CFH, PLN, MTA1, RTN2, CBX6, BAD,
SDC2, COL6A2, CILP, CTSK, SPON2, TNNT1, EIF1AY, CP, RAPSN, GREM1, PDLIM3, GOLGA8A, FGL2, S100A4, COL15A1, FASN, CD99, CRIP2, PCLAF, SEPTIN10, AKR1C1, DPT, F13A1, TOX3, BAG2,
SKP2, DCN, ACKR3, LIMCH1, CFD, NNMT, CLGN, MFAP4, COMP, PTP4A3, TBC1D9, PRDX2, SUB1, SLC38A1, SPINK1, CD209, COL10A1, TGFBI, ABCB6, KANK2, DES, MRPL12, PTGER3, ADH1B, LTBP2,
PPP1R1A, CEL, PLA2G2A, LAMA5, ASPH, DDR2, BCHE, CALD1, RARRES2, FBLN2, C1QTNF3, NR2F1, TM7SF2, CD36, DPYSL2, MIR22HG, CCL2, LGR4, DSE, MXRA5, ANGPTL2, AKR1C3, ECM2, MS4A6A, CCL21,
EHBP1L1, FABP4, PDGFRA, SELENOP, PRKAR2B, RCAN2, TMPRSS4, INPP5A, TMSB15A, MDFIC, KIF1A, ADAM9, TXLNA, MDK, ANPEP, COLEC12, HOXB2, ANXA5, ATF1, FZD2, SYNE3, SYNM, KIAA0232, FIS1, NVL,
SLC20A1, RPA3, NMU, PCOLCE, CCL19, NXN, DDX39A, PCGF2, LAMP5, CDC20, INSIG1, TMEM70, PANK3, ZCCHC24, TPPP3, PCGF3, UCP2, G0S2, PSCA, MMP11, INTS1, TXNDC9, AEBP1, ITGAE, GATA2,
MYH11, CSK, UBE2S, SKIC2, MEOX1, LY6E, OSR2, TRPM4, CCL8, C3, GNA11, TMEM165, PROCR, CDKN1C, SEMA3C, EGLN3, PIR, AKT1, MATN2, PAFAH1B1, TENT4A, APOD, ISYNA1, CLEC3B, DNMT1,
SERPING1, CHRDL1, REC8, KRT19, TBC1D16, PTS, PDE10A, EML3, FADS3, DDX3Y, HADHA, MMP2, COL16A1, TRMT112, SPON1, ACADVL, TNC, HMGN3, KLHL23, HMGB3, LTBP4, CAVIN3, CCL13, BTBD3, ZFPM2,
MGP, AURKB, MYRF, COL14A1, SMARCD3, TLCD3A, MAN2C1, COL5A1, SREBF1, CPT1A, AMDHD2, PLOD2, ANKRD10, SLC4A2, SFRP4, ECT2, ADGRG2, TPSAB1, SCARB1, GABRE, ENPP2, SLC25A1, EIF4G1, PFKL, SLC29A1,
UCKL1, PDLIM7, ALDH1A3, ZBTB18, RAD9A, C1R, NUSAP1, PLIN1, CXCL9, EMP3, FBN1, STK25, COL3A1, THAP12, WASF1, MN1, PLAT, MAPK6, CRY1, MAEA, SH3GLB2, SST, PI4KA, GULP1, SNRNP70

Decreased expression (250):
XIC TACSTD2 AUTS2 LAMP3 NEBL PITX3 TARP KRT5 FABP7 KRT14 CD59 ERAP2 KRT15 RELB GPM6B S100A12 TARBP1 PADI2 CA12 ALDH5A1 CEACAM6 ALOX5AP MALL MT1X IFI27
GPRC5A LTF CTSD KLK10 SH3YL1 ANXA1 MT1HL1 IL2RG MT1H CHI3L1 PDE4B HSPA5 MT1G PPBP BBOX1 RFTN1 GABRP H2BC5 ITK AQP3 SERPINB2 IFIH1 ADD3 SLC6A14 SLPI
KRT6A CXADR PNMA2 CDKN1A IFITM1 KDM5A ABLIM1 IL33R PRKCQ ID4 TNFSF10 SPRR1B HERC6 SLC39A8 RASGRP1 GJA1 HSPA1A PTHLH CX3CL1 RNF167 CRYAB SELL IFIT3 SERPINB5 PI3
NRIP3 BAMBI KIF5C CHI3L2 CEACAM1 MMP8 IRF6 FOLR1 FXYD3 CORO1A PDIA3 SAT1 FABP5 PDZK1IP1 IPO7 NMRK1 NFATC3 HTRA1 SPRR3 LCK MS4A3 MAL PHLDA1 PTP4A1 AK4
PTPRZ1 CST7 ARHGDIB CRYBG1 SORL1 SMAGP COG7 AREG EPCAM TNFAIP3 CEMIP SLC2A3 SWAP70 BCL2A1 RFC2 H2AC6 CSTA LY75 RPA2 TFPI2 GNA13 SLC18A1 MYB TRIM29 MAP4K4
SPINK2 OAS2 NOX1 RSL1D1 MAP7 ERAP1 HMGCS2 CYP4B1 CDH1 ALCAM RAD23B IKBKE SP110 CTSS ATF3 MT2A HSPD1 CXCL3 MYO1C OXTR CEACAM8 PRKCH PTPRK GALNT1 PEBP1
SP100 FCN3 ZFP36L2 KLK11 TSPAN31 NIBAN1 SIRT3 QDPR WAC CRABP1 DLST RHOB SCEL ARG1 TOX FGFBP1 DSG3 ISG20 NEDD9 FXYD5 CYP27B1 CXCL5 SLC15A2 SOX9 BAX
ADAT1 DKK3 PDE8B CHAC1 ANKRD13C-DT STAT1 TRMT2B HOPX CAST FAM107A FOXG1 FCN1 KPNA4 TPP1 RAB15 MARCKS PRG2 GRN ZMAT3 DIAPH2 ZNF430 TPD52L1 SLC5A6 NTRK2 MCL1
SPOCK2 PPP1R11 GM2A MT1F RCAN1 FOSL2 ITPRID2 CXCL8 TKTL1 ETHE1 SLC2A5 LAMC2 BIRC3 DNAJB1 PHLPP1 EPB41L4B WIF1 IFI6 PHACTR4 LTA4H SLC1A1 RNF125 RGS20 KRT1 PSMB8
FOXJ2 DNAJC7 GPR171 CNOT4 KRT6B RMND1 ELF5 OPTN SAMD9 KAT7 PTPN7 GDI2 UBE2L6 CALML3 PMP2 COX15 HOXA1 AOC1 MBOAT2 SLC17A3 TCF7 CLDN8 MT1E PIK3C3 ASCL1
